Gene list: Lipoic acid_SW1417
Species: Homo sapiens
Database: Harmonizome dataset Tahoe Therapeutics Tahoe 100M Perturbation Atlas
Description: Lipoic acid perturbation in SW1417 cell line (Tahoe Therapeutics)
Set type: drug perturbation
Association: gene-drug perturbation associations by differential expression of gene following drug perturbation
Measurement: gene expression by RNA-seq

Increased expression (100):
- HSP90B1 (heat shock protein 90 beta family member 1)
- GOLGA4 (golgin A4)
- EPS8 (EGFR pathway substrate 8, signaling adaptor)
- FTH1 (ferritin heavy chain 1)
- KMT2C (lysine methyltransferase 2C)
- HSPA5 (heat shock protein family A (Hsp70) member 5)
- GFPT1 (glutamine--fructose-6-phosphate transaminase 1)
- PDIA3 (protein disulfide isomerase family A member 3)
- FNDC3B (fibronectin type III domain containing 3B)
- UBE2H (ubiquitin conjugating enzyme E2 H)
- RBM39 (RNA binding motif protein 39)
- ARHGEF12 (Rho guanine nucleotide exchange factor 12)
- FAM3C (FAM3 metabolism regulating signaling molecule C)
- TTC3 (tetratricopeptide repeat domain 3)
- TMF1 (TATA element modulatory factor 1)
- KMT2E (lysine methyltransferase 2E (inactive))
- COG5 (component of oligomeric golgi complex 5)
- GOLGB1 (golgin B1)
- HIVEP2 (HIVEP zinc finger 2)
- HM13 (histocompatibility minor 13)
- SPAG9 (sperm associated antigen 9)
- VMP1 (vacuole membrane protein 1)
- CANX (calnexin)
- TOP1 (DNA topoisomerase I)
- ABTB2 (ankyrin repeat and BTB domain containing 2)
- ANKHD1 (ankyrin repeat and KH domain containing 1)
- ITCH (itchy E3 ubiquitin protein ligase)
- SUCO (SUN domain containing ossification factor)
- AKAP9 (A-kinase anchoring protein 9)
- DNAJC3 (DnaJ heat shock protein family (Hsp40) member C3)
- RBM33 (RNA binding motif protein 33)
- UBR5 (ubiquitin protein ligase E3 component n-recognin 5)
- KDM6A (lysine demethylase 6A)
- HYOU1 (hypoxia up-regulated 1)
- SND1 (staphylococcal nuclease and tudor domain containing 1)
- UBN2 (ubinuclein 2)
- SAMD4A (sterile alpha motif domain containing 4A)
- MON2 (MON2 regulator of endosome-to-Golgi trafficking)
- GCLC (glutamate-cysteine ligase catalytic subunit)
- MKLN1 (muskelin 1)
- CREB3L2 (cAMP responsive element binding protein 3 like 2)
- PDIA5 (protein disulfide isomerase family A member 5)
- NCOA3 (nuclear receptor coactivator 3)
- SEC61A1 (SEC61 translocon subunit alpha 1)
- PPP1R15A (protein phosphatase 1 regulatory subunit 15A)
- SIL1 (SIL1 nucleotide exchange factor)
- EIF2AK3 (eukaryotic translation initiation factor 2 alpha kinase 3)
- P4HB (prolyl 4-hydroxylase subunit beta)
- CTBP2 (C-terminal binding protein 2)
- CLINT1 (clathrin interactor 1)
- USP9X (ubiquitin specific peptidase 9 X-linked)
- NKTR (natural killer cell triggering receptor)
- PTGES2 (prostaglandin E synthase 2)
- WWC1 (WW and C2 domain containing 1)
- BTAF1 (B-TFIID TATA-box binding protein associated factor 1)
- EEF2 (eukaryotic translation elongation factor 2)
- ANKRD11 (ankyrin repeat domain 11)
- DYRK1A (dual specificity tyrosine phosphorylation regulated kinase 1A)
- JMJD1C (jumonji domain containing 1C)
- LRP12 (LDL receptor related protein 12)
- ZNF292 (zinc finger protein 292)
- AKAP13 (A-kinase anchoring protein 13)
- PPP6R3 (protein phosphatase 6 regulatory subunit 3)
- TFG (trafficking from ER to golgi regulator)
- CADPS2 (calcium dependent secretion activator 2)
- KDM2A (lysine demethylase 2A)
- RALGAPB (Ral GTPase activating protein non-catalytic subunit beta)
- IGF2BP2 (insulin like growth factor 2 mRNA binding protein 2)
- SETD2 (SET domain containing 2, histone lysine methyltransferase)
- MYO1E (myosin IE)
- NEDD4L (NEDD4 like E3 ubiquitin protein ligase)
- SMAD3 (SMAD family member 3)
- BRD2 (bromodomain containing 2)
- FTL (ferritin light chain)
- AFTPH (aftiphilin)
- HERC1 (HECT and RLD domain containing E3 ubiquitin protein ligase family member 1)
- PHC3 (polyhomeotic homolog 3)
- TSC22D2 (TSC22 domain family member 2)
- MTMR3 (myotubularin related protein 3)
- GSK3B (glycogen synthase kinase 3 beta)
- EXT1 (exostosin glycosyltransferase 1)
- DIAPH1 (diaphanous related formin 1)
- PTK2 (protein tyrosine kinase 2)
- LRRFIP2 (LRR binding FLII interacting protein 2)
- ZFAND3 (zinc finger AN1-type containing 3)
- OGA (O-GlcNAcase)
- FNDC3A (fibronectin type III domain containing 3A)
- PIK3C2A (phosphatidylinositol-4-phosphate 3-kinase catalytic subunit type 2 alpha)
- COPA (coat protein complex I subunit alpha)
- SIK3 (SIK family kinase 3)
- FBXO11 (F-box protein 11)
- LRRC1 (leucine rich repeat containing 1)
- ASH1L (ASH1 like histone lysine methyltransferase)
- COPB1 (coat protein complex I subunit beta 1)
- TAX1BP1 (Tax1 binding protein 1)
- SNX13 (sorting nexin 13)
- MAGT1 (magnesium transporter 1)
- XPO1 (exportin 1)
- PDIA4 (protein disulfide isomerase family A member 4)
- CLTC (clathrin heavy chain)

Decreased expression (100):
MAML2, SDK1, IMMP2L, CEMIP, KRT8, KRT18, PTMA, CTNNA2, MACC1, EHBP1, CCND1, TMSB10, PTPRN2, STAT1, ROCK2, ZBTB20, RPS21, EPCAM, MSI2, EXOC4, HSP90AA1, AHNAK, SMURF2, TPT1, ARL6IP1,
SOX4, ZMYND8, SERPINE2, RPS24, EGR1, CENPF, NFIA, TMSB4X, YWHAB, GBE1, ACTN4, CBX3, NKD1, PGK1, ANO1, RPS12, RNF213, MX2, RPL12, KCNH8, RPLP1, PATJ, NUCKS1, GMDS, CADPS,
PLSCR1, HNRNPA2B1, RPLP0, GPRC5A, GNAS, SMARCC1, HSPD1, EEPD1, PARP14, FRAS1, TMEM123, SCG2, TPM4, PTPRK, AGAP1, CALM2, RPL18, EIF2AK2, DENND1A, RHPN2, NCEH1, EZR, RPS19, CTNNB1, IRF2BP2,
RIGI, ID1, AKAP12, DIAPH2, RPL34, OXSR1, CMTM7, LAMB3, VCL, HMGA2, MTHFD1L, NUDT4, TPX2, PERP, THSD4, NAV2, PRELID2, B2M, SLC38A1, KRT19, MGAT5, ATP1B1, CNKSR3, XYLT1, NSUN6
